Gene set: CPC008 HCC515 6H-ncgc00184834-01-10.0
Species: Homo sapiens
Database: Enrichr library LINCS L1000 Chem Pert
Set type: genes differentially expressed after treatment with a drug or compound
Resource: https://clue.io/

Up-regulated or higher (96):
GYG2, PMP22, NMRK1, KLK13, GJB3, CMAS, MAP2K2, ST3GAL6, CYP1A2, GGCX, CCND3, ADCY9, NCR3, IDH2, IER3IP1, NPRL2, CD24, HSPG2, NBR1, LPCAT4, NPTN, DDX4, BCL6, IFT81, BMP15,
COPS8, CLEC1B, ITGB3, TAF6, DTNB, ADA, CD44, MEIS3P1, C2CD2L, ITGA4, AVEN, NPTX1, PRDM5, IRS4, IDS, CNOT8, HDAC6, DPT, NR2F6, ABCE1, ITCH, XK, AMDHD2, GAPDH, ITGBL1,
MTMR7, PTMA, ALOX5AP, PPAN, NR3C1, CEP104, TNFAIP8, PNLIPRP2, ALDOA, PARD3, CDK10, PRAMEF11, ITGB5, AGRN, RARB, BEX4, COL2A1, KAT8, TJAP1, RAB3GAP2, DBI, TCF12, HTR5A, IFT122, AKIRIN2-AS1,
CUL4B, PMPCA, ANXA2P1, NRCAM, GPC4, EPS8, CCDC91, KLK8, ECEL1, KIAA0509, IFT74, PTPRO, ITGB4, SYNRG, CA4, NPAS2, MT1G, GJB5, TBC1D13, NPBWR2, NR4A2

Down-regulated or lower (71):
- RECK (reversion inducing cysteine rich protein with kazal motifs)
- TRIM13 (tripartite motif containing 13)
- KIF14 (kinesin family member 14)
- CRB1 (crumbs cell polarity complex component 1)
- GABRR2 (gamma-aminobutyric acid type A receptor subunit rho2)
- CHMP1B (charged multivesicular body protein 1B)
- CENPM (centromere protein M)
- PHKB (phosphorylase kinase regulatory subunit beta)
- CYLD (CYLD lysine 63 deubiquitinase)
- DPYSL3 (dihydropyrimidinase like 3)
- NUSAP1 (nucleolar and spindle associated protein 1)
- ENPP1 (ectonucleotide pyrophosphatase/phosphodiesterase 1)
- ATXN7L1 (ataxin 7 like 1)
- CLDN7 (claudin 7)
- STAT5B (signal transducer and activator of transcription 5B)
- CARMIL1 (capping protein regulator and myosin 1 linker 1)
- FTSJ1 (FtsJ RNA 2'-O-methyltransferase 1)
- NFX1 (nuclear transcription factor, X-box binding 1)
- PUM2 (pumilio RNA binding family member 2)
- C2 (complement C2)
- BMP2K (BMP2 inducible kinase)
- ARID5B (AT-rich interaction domain 5B)
- EMC7 (ER membrane protein complex subunit 7)
- GNPDA1 (glucosamine-6-phosphate deaminase 1)
- DNAJC9 (DnaJ heat shock protein family (Hsp40) member C9)
- CAPRIN2 (caprin family member 2)
- CUL9 (cullin 9)
- ALDH18A1 (aldehyde dehydrogenase 18 family member A1)
- ELF5 (E74 like ETS transcription factor 5)
- DPF2 (double PHD fingers 2)
- CAMK1G (calcium/calmodulin dependent protein kinase IG)
- PSME2 (proteasome activator subunit 2)
- ADH5 (alcohol dehydrogenase 5 (class III), chi polypeptide)
- AQP1 (aquaporin 1 (Colton blood group))
- ARIH2 (ariadne RBR E3 ubiquitin protein ligase 2)
- NTRK2 (neurotrophic receptor tyrosine kinase 2)
- EPHA3 (EPH receptor A3)
- CACNA1I (calcium voltage-gated channel subunit alpha1 I)
- TFAP2A (transcription factor AP-2 alpha)
- CRTC3 (CREB regulated transcription coactivator 3)
- ZNF586 (zinc finger protein 586)
- PYGL (glycogen phosphorylase L)
- CTF1 (cardiotrophin 1)
- KLHL21 (kelch like family member 21)
- CRY2 (cryptochrome circadian regulator 2)
- CREBL2 (cAMP responsive element binding protein like 2)
- FAM234B (family with sequence similarity 234 member B)
- GFPT1 (glutamine--fructose-6-phosphate transaminase 1)
- SMNDC1 (survival motor neuron domain containing 1)
- DIAPH1 (diaphanous related formin 1)
- CSTF2T (cleavage stimulation factor subunit 2 tau variant)
- ABCA6 (ATP binding cassette subfamily A member 6)
- FNDC3A (fibronectin type III domain containing 3A)
- CDHR1 (cadherin related family member 1)
- CTRB2 (chymotrypsinogen B2)
- CASP3 (caspase 3)
- KNG1 (kininogen 1)
- BRAP (BRCA1 associated protein)
- SMYD3 (SET and MYND domain containing 3)
- UBE3C (ubiquitin protein ligase E3C)
- LOC644450
- BLMH (bleomycin hydrolase)
- APOBR (apolipoprotein B receptor)
- FAM50A (family with sequence similarity 50 member A)
- DCAF6 (DDB1 and CUL4 associated factor 6)
- PCLAF (PCNA clamp associated factor)
- GLUL (glutamate-ammonia ligase)
- APBB2 (amyloid beta precursor protein binding family B member 2)
- EGFL6 (EGF like domain multiple 6)
- CNPY2 (canopy FGF signaling regulator 2)
- DTL (denticleless E3 ubiquitin protein ligase adapter)
